Organism: Homo sapiens
Source: Harmonizome dataset LINCS L1000 CMAP Chemical Perturbation Consensus Signatures
Set type: small molecule perturbation
Association: gene-small molecule associations by differential expression of gene following small molecule perturbation
Measurement: gene expression by L1000 assay

Increased expression (263):
SPG11 ROR1 SSBP2 ABCG1 PDZRN3 TMCO6 SKIC3 IGSF3 TRAPPC11 S100A4 FHOD3 PSMB8 ECH1 RTL8A NBR1 RSF1 IFI16 METTL25B UBE2L6 GLI3 PCYOX1L VPS13B RECK IFT140 UBASH3A
SPG21 DLX4 TCF12 LRP4 HSD17B4 LAMA4 ENAH SMAD6 AFDN-DT VPS39 FLT3LG FBXL7 LAMB4 RASA1 SMARCC2 GABRR1 GDF11 DGKA GBP2 ZHX3 PORCN DCTD GLT8D1 ERBB3 CRYBG2
LRFN3 TMPRSS15 P2RY10 IL12B GALT ARHGAP45 DDX17 ZMYM3 IL15 PPWD1 PSMB9 DPYD MPPED2 ZNF112 SERPINB6 BTN3A3 ITPR2 HDAC9 RABAC1 OBSL1 PSG3 PAFAH1B3 KNL1 FBLN1 PTPRG
MYO3A RGL2 RUNX1T1 LDB1 BBS1 ADCY10 SOX15 CLNS1A PRCP KCNV2 IDH1 SLC35E2B N4BP1 NDUFAF3 ARHGAP28 ZNF223 FSTL1 ETFB ZNF532 VPS52 CBX1 RPA1 TKTL1 NEK9 COL7A1
UFC1 NOTCH2 FOXF2 RAP1A SH3BP4 MTMR7 IK NPR2 TMEM134 ADGRG1 ATP6V0E1 ZNF415 GIPR PDGFRB DDX25 COLEC12 ADAR TNFSF12 ARAP1 PPIEL CTSL VPS50 SOX30 DPEP3 IL26
PBX2P1 PTGER2 NELFE GRK4 LIN28A MYO10 SRPX CACNA1C CLK2 HEG1 ZMYND8 ESRRG HBE1 ZNF268 SOX13 USH2A KANK2 RGS20 RFX7 ZNF334 NID2 PLA2G12A MCM3 HLA-DMA SSR2
CTSF SLC12A6 TPP2 TMEM109 SNAI2 APOBEC3C FXYD5 RNF111 DSG2 CSPG4 TMEM258 CRYBA2 SEMA3A POPDC3 REC8 CRTC3 BTN3A2 SRP14 GREM2 ATRN NCOR1 PLAAT1 ABCC10 PIAS3 GAPDHS
ERBIN SMC1A SPHK2 FGF12 MFGE8 C22orf46P ZBTB3 MACROH2A1 CDC25B ZNF613 TNS3 HNRNPR MAGEA11 HTR2C PFKM HSPG2 SLC37A4 IRF1 RSAD1 HCP5 MAGEC1 TCP10L3 VHL CARS2 DENND2B
BRDT ADNP LY75 RNF17 CTSA SEMG2 LSP1 CYLC2 PER3 LRBA BTC PLXNB2 NID1 CLEC2D FAM168A TRPM1 NKX6-1 ALDH7A1 LOXL1 GNG12 MEA1 EMSY REPIN1 NUMA1 DOCK9
TAB1 HSPB3 ENTREP3 ZNF214 PAQR5 DENND5B CDC16 PXDN MICU1 APH1B YWHAQ LUM LMO7 MED12 ORAI3 AHNAK NBL1 ADGB DCTN2 PNOC C3orf18 TCIRG1 VGLL3 RAB9BP1 ITGA5
TNFRSF1A XPC CLSPN IGF2BP1 DYNC2H1 RNF5 ANKRD7 ADAM3A IVD IL27RA TNS2 CNTLN ZMIZ1

Decreased expression (244):
RPIA KIF5A OLA1 SUB1 MSRA TMEM183A SLC27A2 ARPC5L ATP2B3 SPRING1 HAT1 SLC2A9 MS4A3 LZTFL1 KRT9 HHEX GPR52 DGCR5 CCDC59 GPRC5D RNF138 PRY RGS6 GABRD UBE2N
DCP1A GPR50 HPD EIF2S1 IL33R MT4 NEURL1 HOXA5 SLC66A2 CLN8 ACSM5 DDIT3 LINC01587 SLC24A3 BTBD1 AKIRIN1 PTRH2 NEUROD6 MCUR1 TIMM17A CHAT DEFA4 TFAM HCCS TEX10
SLC25A38 ADCYAP1R1 SRSF6 SLC7A2 URB2 SPRY2 RETN CIT ASNSD1 AAK1 GRIN1 SERPINB8 ADRB3 GEMIN7 CCNJ COQ10B RAB35 USPL1 DSCAM MTPAP RNF208 TPSG1 FOLR2 NDUFAF4 LONRF3
ODC1 EFR3B SLC17A5 CAMK2A SAA4 ITIH2 PARM1 PAK3 SLA CCNP DDAH1 SYT1 PNO1 UTP11 AHSP STMN4 SIGLEC5 SPP1 BPI TDG GPD1 NIP7 DNAH3 TRHR FZD8
SLC22A6 PNP MAPK10 DLX2 MAS1 RNF185 ICOSLG PRG2 TAAR3P FOXN2 MAX RAB6B TGFA KCNQ3 MIS12 CEACAM8 HNRNPA3 IL22 ORM1 MANF DDX18 CD1C SNORA21 THAP1 ZNF286A
MTHFD2 GET1 SLC17A7 HOXB5 SEH1L HDC UTP20 DDN CFAP74 CPE MAK16 ADGRA3 EPB42 CLEC1A TFB2M ALAS2 RMC1 BTN2A3P NKRF RDH14 CHD7 S100P KPNA2 TNFRSF10D CNR2
GBA3 CCNT1 CNTN2 YRDC MOAP1 CALB2 ETV1 CAMP C1orf54 LY86 STRN BIRC5 SRPRB MCTP1 TRAF6 PLA2G2E OR7C2 TMEM9B USP39 EMC8 MC5R SLC4A1 POLE3 ZNF507 TPD52L2
CACNG3 RNASET2 KRR1 RHOH SPINT3 WDR43 ZNF124 TOX4 NUP88 USP14 ERP44 NPHS2 KLHL29 GTPBP4 BTNL3 NOL11 POLR2C NOP16 UTP14A TIPRL TESC DNM3 AMD1 GRIN2C DENND2D
ZMYM5 NGDN SLC8A2 ASIP RBBP8 HBEGF CA8 DNAJC7 CHMP1B TTC27 SERPINF1 ZNF12 MIR22HG TTC22 DMTN LAX1 CDCA4 RRH RNASE3 ZBTB43 TEX13B ZC3H15 HSPH1 OR10H3 MASP2
SFPQ SGK2 SULT4A1 PDSS1 HS6ST1 MPL VRK1 FCGRT RNASE6 NOX1 NCF4 PPIG TOMM20 RFK ZNF264 MAPK13 SHC3 YAF2 GNL2

Set: BRD-K08036779
